Gene list: Lnc-Nr2F1 Pro-Neurogenic Mutated Disorders GSE115079 1
Species: Homo sapiens
Database: Enrichr library RNAseq Automatic GEO Signatures Human
Study: GSE115079
Set type: genes differentially expressed between conditions of a GEO RNA-seq study

Up-regulated or higher (250):
AASDHPPT, ABCB1, AC007325.4, AC068134.10, ACBD3, ACP2, ADAM19, AGL, AIFM3, ALG10B, AMIGO3, ANP32E, AP5M1, APOBEC3C, ARFIP1, ARL2, ARL5B, ARRB2, ASL, ATP2A3, ATP7A, B3GALNT1, BACC1, BCLAF1, BEX5,
BLZF1, BROX, C1orf115, C9orf72, CADM2, CCDC112, CCDC39, CCNT2, CCP110, CD2AP, CFAP97, CHIC1, CHM, CHML, CILP2, CKAP2, CKMT1B, CLINT1, CNIH2, COPS2, CPSF6, CSNK1G3, CSPG4P5, CTD-3138B18.4, CTR9,
CTSH, DACH1, DCLRE1A, DDT, DIS3, DNM1L, DPM2, DYNLT3, ECHDC1, ECT2, EDF1, EFNB1, EIF5B, ELAVL2, ELAVL3, ELMOD2, EMC2, EML5, ENTPD5, EXOC5, FABP5, FAM114A2, FAM184A, FAM78A, FAM89B,
FAR1, FGFBP3, FKTN, FMC1-LUC7L2, FNDC10, GABPA, GALNT16, GDAP1, GNG7, GNPDA2, GOLT1B, GON4L, GOPC, GPCPD1, GPM6A, H2AX, HAND1, HGF, HNRNPA3, HNRNPC, HOXC5, HPF1, HSD17B12, IBTK, IMPA1,
INA, ISL1, JUP, KBTBD7, KCTD16, KDM1B, KIAA0408, KIAA1586, KLHL28, KPNA3, LARP7, LIG4, LRCH2, LRRC40, LRRC58, LRRIQ1, LTN1, MAGOHB, MAP7, MAP9, MAPKAPK3, MATR3, MBNL2, MBNL3, MEF2C,
MELTF, MMP16, MMP17, MNS1, MOB4, MORF4L2, MPHOSPH10, MSH2, MTCL3, MVB12A, NARS1, NBN, NDUFA5, NDUFV3, NEFH, NMB, NMNAT2, NPAT, NUDT12, NUDT21, NXT2, ODR4, OLFM1, ORC3, OTUD6B,
OXCT1, PACSIN2, PANK3, PAPSS1, PAX6, PCNA, PCNP, PDCD10, PEMT, PEX3, PGM2, PHOX2A, PHYHIPL, PI15, PIANP, PIK3C2A, PIM2, PJA2, PLPPR5, PLS1, PNMA3, POMGNT2, POSTN, PPAT, PPP1CB,
PPP1R14B, PRAF2, PROX1, PUS3, PYROXD1, REEP5, RGS17, RIOK2, RLIG1, RNF13, RNMT, RP11-777F6.3, RSL24D1, SACK1H, SASS6, SCAMP1, SCARA3, SCFD1, SCN4B, SDHAF3, SEC23B, SEC31A, SEC62, SEPTIN7, SERINC2,
SF3B1, SKIL, SLC5A7, SMAD5, SMARCAD1, SMARCE1, SMC2, SMC5, SNX10, SNX4, SRBD1, SRP54, SSB, STAG2, STAM2, SULT1E1, SYN1, TAF9B, THEM6, TMEM184C, TMPO, TPD52, TPPP3, TPR, TRAPPC13,
TRIP11, TRIP13, TRNP1, TSLIG3A, TSNAX, TTC33, TTC3P1, TUBB3, TWF1, TWIST1, TXNDC9, UBLCP1, UFL1, UTP23, VMA22, VWA1, ZC3H13, ZFPL1, ZNF146, ZNF326, ZNF354C, ZNF525, ZNF678, ZNF711, ZRANB2

Down-regulated or lower (250):
AADAC, AADACL2, AC004945.1, AC007256.5, AC007347.1, AC008074.1, AC009237.17, AC009238.7, AC010970.2, AC017081.1, AC017081.3, AC023271.1, AC073410.1, AC079807.3, AC093616.4, ACAN, ACBD7, AJUBA, AKR1B10, AL353898.1, ALDH1A2, ALLC, ALPK3, ALS2, AMD1P4,
ANGPTL3, ANKRD33, ANKUB1, ANXA8L1, AP000769.1, APBA1, ARF1P2, ARHGEF28, ATP10B, ATP5F1AP10, ATP5PBP1, BIN2, BMP3, BRD7P4, C15orf40, C1QTNF7, C2, C4BPB, CASS4, CATSPERE, CCBE1, CCDC88B, CCL28, CCN1, CD14,
CD160, CD37, CD79A, CFAP43, CFAP54, CH17-472G23.4, CIMIP2A, CLVS1, CNR2, COL6A6, COX5BP3, CPN2, CRB2, CSF1R, CSF3R, CSMD3, CTC-421K24.1, CTD-2370N5.3, CXCR6, CYP1A2, CYP2A6, CYP2A7, CYP2G1P, CYP4B1, DBNDD2,
DCAF13P3, DENND2A, DHRS2, DIP2C-AS1, DNAH10, DNAH10OS, DNAH8, DNHD1, EFCAB6, EFL1P1, EGR1, EPHA1, ERVW-1, FABP2, FAM153B, FAM228A, FBXW10B, FCF1P5, FEZF2, FMN2, FOXF2, FOXL2NB, GAPDHP55, GBP5, GFOD1,
GPR22, GRHL2, GRK7, HAPLN2, HMGB2P1, HNF1A, HNRNPA1P71, HNRNPA3P11, HP, HS3ST2, HSPE1P11, HTN1, HTR1DP1, IER3, IL6, ISG20, ITK, IYD, KAZN, KCNE3, KCNJ13, KCTD4, KIFC3, KMO, KRT15,
KYNU, LHFPL5, LPAR6, LRRC25, LRRC74B, MAK, MAP3K14, MARK2P8, MAS1, MBP, MGAM, MILR1, MPP4, MRPS6, MTND4LP9, MTSS2, MUC5B, MYLK4, MYOM1, NBPF19, NBPF20, NBPF9, NCF2, NDE1P2, NDUFB4P10,
NLRP10, NLRP3, NOTCH2NLA, NPC1L1, NPM1P13, NQO1, NSRP1P1, NUAK2, NUCLEOLINP1, NUTM2A, NUTM2B, NUTM2D, NXNL2, OMG, OR2A9P, OR7E162P, PCDH17, PDE6A, PKD1L1, POLR2J2, PPIAL4G, PTPRC, PYGM, RAB3B, RBBP8P1,
RBMXL3, RIMBP3B, ROPN1, RP1-164F3.8, RP11-147I3.1, RP11-20P5.2, RP11-211A18.2, RP11-216N14.7, RP11-231C18.3, RP11-274J7.3, RP11-318G8.2, RP11-329A14.1, RP11-395C17.1, RP11-3K24.2, RP11-446H18.1, RP11-468E2.4, RP11-484L7.2, RP11-512F24.1, RP11-529A4.4, RP11-539G18.1, RP11-556O9.3, RP11-624J6.2, RP11-697E2.6, RP11-712B9.6, RP11-77H9.1,
RP11-8L18.2, RP11-99A14.1, RP5-979D14.1, RP5-994D16.11, RPL21P44, RRP7BP, RSU1P3, RYR3, SAA1, SDR42E1, SEPTIN1, SERPINB10, SGK2, SHMT1P1, SIGLEC11, SIX6, SLC24A4, SLC2A5, SLC35F1, SLC36A3, SLC5A3, SLC8A1, SMG1P1, SNRPGP18, SPATA12,
SPRY4, SRP72P2, ST8SIA1, STON1-GTF2A1L, TAS2R13, TBC1D3I, TEX35, THRB, TKTL1, TMEM14EP, TMEM236, TMPRSS4, TNFSF15, TPD52L1, TRABD2A, TRIM16, TRIM58, TSPO2, TTC6, TYW1B, UPB1, XRCC6P5, ZNF101P2, ZNF670-ZNF695, ZNF75BP
